Gene list: TAK-285
Species: Homo sapiens
Database: Harmonizome dataset DeepCoverMOA Drug Mechanisms of Action
Link: https://pubchem.ncbi.nlm.nih.gov/compound/11620908
Set type: drug perturbation
Association: gene-small molecule associations by differential expression of gene following small molecule perturbation
Measurement: protein expression by mass spectrometry

High expression (100):
- CYP1A1 (cytochrome P450 family 1 subfamily A member 1)
- HMGCR (3-hydroxy-3-methylglutaryl-CoA reductase)
- PIP (prolactin induced protein)
- ABHD2 (abhydrolase domain containing 2, acylglycerol lipase)
- DNAH12 (dynein axonemal heavy chain 12)
- TMEM200A (transmembrane protein 200A)
- APOB (apolipoprotein B)
- FADS1 (fatty acid desaturase 1)
- MCL1 (MCL1 apoptosis regulator, BCL2 family member)
- FGFBP1 (fibroblast growth factor binding protein 1)
- SQLE (squalene epoxidase)
- PRELID3B (PRELI domain containing 3B)
- ALKBH5 (alkB homolog 5, RNA demethylase)
- LPIN1 (lipin 1)
- MFAP3 (microfibril associated protein 3)
- FDFT1 (farnesyl-diphosphate farnesyltransferase 1)
- FAM219A (family with sequence similarity 219 member A)
- EHF (ETS homologous factor)
- IDI1 (isopentenyl-diphosphate delta isomerase 1)
- DGKD (diacylglycerol kinase delta)
- TMEM135 (transmembrane protein 135)
- HMGCS1 (3-hydroxy-3-methylglutaryl-CoA synthase 1)
- TSPAN3 (tetraspanin 3)
- MFAP3L (microfibril associated protein 3 like)
- INPP5J (inositol polyphosphate-5-phosphatase J)
- CACNB3 (calcium voltage-gated channel auxiliary subunit beta 3)
- MT2A (metallothionein 2A)
- GEM (GTP binding protein overexpressed in skeletal muscle)
- CHPF (chondroitin polymerizing factor)
- NOTCH3 (notch receptor 3)
- ADGRF1 (adhesion G protein-coupled receptor F1)
- C1QTNF3 (C1q and TNF related 3)
- ELOVL6 (ELOVL fatty acid elongase 6)
- NCOA4 (nuclear receptor coactivator 4)
- TNFSF9 (TNF superfamily member 9)
- LDLR (low density lipoprotein receptor)
- CYP51A1 (cytochrome P450 family 51 subfamily A member 1)
- CORO2B (coronin 2B)
- PCSK9 (proprotein convertase subtilisin/kexin type 9)
- ZBTB8A (zinc finger and BTB domain containing 8A)
- MSMO1 (methylsterol monooxygenase 1)
- GDF15 (growth differentiation factor 15)
- OTUB2 (OTU deubiquitinase, ubiquitin aldehyde binding 2)
- ALDH1A1 (aldehyde dehydrogenase 1 family member A1)
- NBPF20 (NBPF member 20)
- TSPYL2 (TSPY like 2)
- JARID2 (jumonji and AT-rich interaction domain containing 2)
- ZFHX4 (zinc finger homeobox 4)
- DMD (dystrophin)
- TNFRSF6B (TNF receptor superfamily member 6b)
- SDCBP (syndecan binding protein)
- LRRK2 (leucine rich repeat kinase 2)
- PRAG1 (PEAK1 related, kinase-activating pseudokinase 1)
- KIAA1217 (KIAA1217)
- MT1X (metallothionein 1X)
- BHLHA15 (basic helix-loop-helix family member a15)
- FTH1 (ferritin heavy chain 1)
- TMEM59 (transmembrane protein 59)
- BMERB1 (bMERB domain containing 1)
- UGCG (UDP-glucose ceramide glucosyltransferase)
- TNFRSF21 (TNF receptor superfamily member 21)
- ZNF518B (zinc finger protein 518B)
- HMOX1 (heme oxygenase 1)
- RABAC1 (Rab acceptor 1)
- LRP10 (LDL receptor related protein 10)
- ENTPD7 (ectonucleoside triphosphate diphosphohydrolase 7)
- STX1A (syntaxin 1A)
- AREG (amphiregulin)
- NRP1 (neuropilin 1)
- SCD (stearoyl-CoA desaturase)
- RBPJL (recombination signal binding protein for immunoglobulin kappa J region like)
- ALAS1 (5'-aminolevulinate synthase 1)
- PPP1R15A (protein phosphatase 1 regulatory subunit 15A)
- CASKIN1 (CASK interacting protein 1)
- SH3TC1 (SH3 domain and tetratricopeptide repeats 1)
- STYK1 (STY kinase 1)
- COL13A1 (collagen type XIII alpha 1 chain)
- SETMAR (SET and mariner transposase domain methyltransferase)
- PCDH1 (protocadherin 1)
- ZFYVE28 (zinc finger FYVE-type containing 28)
- NDFIP1 (Nedd4 family interacting protein 1)
- SLC16A6 (solute carrier family 16 member 6)
- SC5D (sterol-C5-desaturase)
- CD63 (CD63 molecule)
- ANGPTL4 (angiopoietin like 4)
- COMMD8 (COMM domain containing 8)
- FKBP14 (FKBP prolyl isomerase 14)
- PFKFB1 (6-phosphofructo-2-kinase/fructose-2,6-biphosphatase 1)
- PLIN2 (perilipin 2)
- CHPF2 (chondroitin polymerizing factor 2)
- SEC24D (SEC24 homolog D, COPII component)
- TNFRSF12A (TNF receptor superfamily member 12A)
- ZNF689 (zinc finger protein 689)
- NDFIP2 (Nedd4 family interacting protein 2)
- MFSD6 (major facilitator superfamily domain containing 6)
- OBSL1 (obscurin like cytoskeletal adaptor 1)
- FTL (ferritin light chain)
- BCL3 (BCL3 transcription coactivator)
- ERCC6 (ERCC excision repair 6, chromatin remodeling factor)
- MT1L (metallothionein 1L (pseudogene))

Low expression (100):
COL17A1 PEX7 SEMA3B MRPL57 JMJD8 FCHSD2 TMEM248 TIMM10B METTL22 AHR MICOS10 RUBCN VMA21 RPL37A NUCB1 TMEM222 STK16 JPT1 TRIM29 DESI2 COA5 NHEJ1 CMC1 HTATIP2 S100A6
CHCHD4 ARSK AMPD1 F3 ABRAXAS1 SIL1 SLC39A4 DOCK3 BCAM CCDC9B TNNC2 TMBIM6 RPL34 NTSR1 CIAO2B TSPAN4 B2M CRIM1 SH3PXD2A CYBA TSLIG3B CMTM4 CFAP58 CCDC112 C19orf25
DYNLL2 PRRG1 TRIM35 ACTL8 HTT PEX12 RPL26 RPL28 PPFIBP1 MPHOSPH6 KMT2C ESAM MYC GABPB2 SLC44A2 PXMP2 RPS15 RNF145 F5 RBM3 HYKK POMP PAFAH1B2 NEDD8 DBI
NDUFA3 SUSD2 PRKACA PTGES METRN SYDE1 GBA1 COQ5 NECTIN3 ODC1 MED12L DNAH2 HS6ST1 TNS3 MIDN MTARC1 SLC7A6 AFAP1L1 HGH1 FNIP1 IFITM3 DAD1 LIPT1 FAM177A1 DKK1
